Gene set: Dusp5 KO mouse GSE62433 sample 2901
Species: Mus musculus
Database: Enrichr library Gene Perturbations from GEO
Study: GSE62433
Set type: genes differentially expressed after knockdown, knockout, mutation or overexpression of the named gene
Resource: http://www.ncbi.nlm.nih.gov/geo/

Up-regulated or higher (297):
2410006H16Rik, 2810001G20Rik, 3110040M04Rik, 4933412E12Rik, A730054J21Rik, Loricrin, Abhd4, Acaa2, Acta1, Actg2, Actr1a, Adamts4, Adra2a, Aebp1, Agrn, Aif1l, Akap12, Akr1c19, Alas1, Aldh1a3, Amotl2, Anapc13, Angptl4, Ankrd1, Arel1,
Arl2, Arl5a, Arln, Arpc3, Ass1, Atg101, Atosb, Atox1, Atp6v0b, Atp6v0d1, Atp6v1e1, Atraid, BC031181, Bean1, Bet1l, Bex2, Bex3, Blcap, Bmp1, Bola2, Ccdc124, Ccs, Cd151, Cd59a, Cdkn1a,
Cdkn1c, Cemip, Ch25h, Chid1, Chst2, Ckb, Cldn4, Clic1, Cmklr2, Col2a1, Col4a1, Col4a2, Col7a1, Commd4, Cotl1, Cox14, Cox4i1, Cox6b1, Coxfa4l3, Crlf1, Cryab, Csf1, Csrnp1, Csrp1, Csrp2,
Cstb, Ctsf, Ctsw, D8Ertd738e, Dad1, Dbn1, Dbp, Dctn3, Dctn5, Ddit3, Dlk1, Dnlz, Dok5, Dusp4, Dusp6, Edn1, Egr2, Ehd1, Eloc, Eno2, Etfb, Etfrf1, Ext1, Fam107b, Fam110c,
Fam114a2, Fam171a2, Fam222b, Fbxo32, Fkbp10, Flrt2, Fndc10, Foxs1, Fxyd6, Gabarapl1, Gadd45g, Rgs16, Gemin7, Glmp, Gm11964, Gm2a, Golga5, Grpel1, Gstk1, Gtf2f1, H1f2, H2ac18, H2ac19, H2ac4, H2bc12,
H2bc14, H2bc15, H2bc6, H2bc7, H2bc9, H3c1, H3c4, H3c6, H4c1, H4c11, H4c8, H4c9, Hacl2, Hbegf, Hes1, Hey1, Hikeshi, Hmox1, Hoxb2, Hoxc4, Hspa2, Hspb8, Htatip2, Id1, Idnk,
Ier3, Ifi30, Ift43, Igfbp2, Inhba, Irak2, Itga5, Ivl, Jag1, Junb, Kcnj8, Kctd5, Kif1a, Klc4, Krt20, Laptm4a, Lce1f, Lce1g, Limch1, Lims2, Llgl2, Lmod1, Lurap1l, Mcam, Med10,
Mfap5, Mgll, Mib2, Mien1, Mllt11, Mmp2, Mmp9, Mras, Mrpl34, Mrpl44, Mrps34, mt-Nd5, Mt1, Mvp, Mxd4, Mxra7, Mycl, Myl12a, Myo9b, Nagk, Necap2, Nedd9, Nnmt, Nomo1, Nppb,
Nudt2, Nupr1, Oaz2, Ostf1, Ostm1, P2rx4, Parm1, Pdgfrb, Pdrg1, Pef1, Pex11b, Pfdn2, Pigbos1, Pip5k1a, Plin2, Plk3, Pmp2, Pnpla2, Pold4, Polr2j, Pon2, Ppp1r15a, Prkacb, Prkcd, Prl,
Prr13, Pstpip1, Ptrh1, Pmp22, Rab15, Ramp1, Rasl11b, Rbp1, Rdm1, Renbp, Rhox5, Rnd3, Rnf181, Rps25, Rps4l, Rsph3a, S100a6, Scamp1, Scand1, Sdf2, Sema7a, Serpinb2, Sh3gl1, Siglecg, Slc10a3,
Slc25a45, Slc29a3, Slc35e3, Slco2a1, Smdt1, Smim11, Snhg18, Snx16, Snx30, Spink8, Sprr2k, Spsb3, Sqstm1, Stambp, Stmn4, Stx1a, Supt4b, Svbp, Taldo1, Tap2, Tcaf2, Tceal8, Tceal9, Tgfb1, Tgfb2,
Tgfb3, Timp1, Tmem147, Tmem254, Tmem267, Tnc, Tnfaip2, Trim16, Trir, Tsc22d1, Tsr3, Txnip, Uchl1, Unc5b, Uqcrc2, Uts2b, Vamp8, Vat1, Vps28, Wfs1, Whrn, Zswim7

Down-regulated or lower (303):
Trmt10c Scara3 Hps6 Hmgn2 Plk2 C1qtnf3 H2ac22 Slc24a3 Rrp12 Nenf Nelfe Mcm5 Cenpl Eps8 H2ax Pum2 Cdkn3 Pwwp3a Ccn5 Fgf7 Memo1 Nrm Glrx Ppid Usp1
Grsf1 Il1rl1 Caprin1 Snhg5 Tmod3 Srp72 Pkd2 Mrps35 Tcp1 Ibsp Elovl5 Msh6 Arf6 Tra2a Aqp1 Nucleolin Chaf1b Cstf2 Cavin2 4930524J08Rik Smoc1 Kif2c Crlf3 Adora2b Zfp36l1
Hoxa7 Mgp Tmem238 Khdrbs1 Arhgap22 2810025M15Rik Clspn Gins2 Dhx15 Cep78 Cdc16 Dusp5 Diras2 Ddx21 Diaph3 Anln Hjurp Cse1l Trim59 Slc38a2 Plk1 Gja1 Hnrnph1 Socs3 Igfbp5
Chpf Ywhae Cdt1 Phb2 Birc5 Cyp1b1 Msmo1 Bhlhb9 Spdl1 Wbp11 Retreg1 S100a4 Nudcd2 Septin8 Tpx2 H2ac21 Idh2 Atp2b1 mt-Nd4l Mrgprf Hint1 Emg1 Enoph1 Ddx11 Chst7
Ank Mcpt8 H2ac10 Tsg101 Pbrm1 Kpnb1 Tm4sf1 Nup85 Clhc1 Lbr Btg1 Mad2l1 Pold2 Lsm2 Scaf11 Cep152 mt-Co2 Pls3 Cdca7 Rhobtb3 Rpa1 Nt5e Medag Ptges3 mt-Atp6
Mcm7 Mcm6 Trim47 Prc1 Tshz1 Tnfrsf11b Npm3-ps1 mt-Nd1 Ccnb1 Ppbp Ska3 H2ac12 Pno1 Cd109 Ccnd1 Mboat1 Coq2 Snai2 Pip4p2 Otud6b Prps1 Rgma Fkbp5 Il13ra1 Arf2
Mis18bp1 Nrbp2 Cyth3 Pa2g4 Tubb4b Capn6 Lrrc17 Dazap2 Evl Spcs3 Rpl36a Wsb1 Sfr1 Aurka Fignl1 Mat2a Ppp2r2d Atxn10 Hcfc1 Itprid2 Sgpp1 Cenpa Sav1 Esco2 Tshz3
Hpf1 Cst3 Tgfbi H2ac13 Zfp101 Dnmt1 Dnajc25 Ccne2 Nop14 H3f5 Esm1 Igfbp4 Pbk Acadsb Pclaf Phactr4 Npm1 Sgo2a Spc25 HIST1H2AP Psat1 Hmgb2 Sms-ps Dsn1 Plpp2
Pak1 Uchl5 Lgals3 Ddx3x Cd9 Flvcr1 Des Cetn3 Mogs Nrn1 Olfml2b Cenpn Rab35 Twsg1 H2ac11 Osr2 Cenpi Col6a1 Tnfsf11 Septin11 Arl8a St13 Hnrnpm Slc25a3 Ckap2
Fst Tmem263 Sptssa Selenoh Tmed10-ps Zfyve16 Xtbd1 Tex30 Fam111a B3gnt5 Zbtb35 Mbnl2 Sim2 Tmpo Slc35b1 Hirip3 Slirp Kif20b Wdr6 Foxc1 Metap1 Moxd1 Slc25a30 Ncaph Uhrf1
Vegfb Tax1bp1 Lpar1 Man2a1 Eif4g2 Rgs10 Dcun1d5 H2ac7 Rpl18a G3bp1 Ptn Arsj Cul3 Nedd1 Itm2a Ndc1 Cdc73 Fam120a B230219D22Rik Ly6a Zc3h18 Ywhaq Dek Cdca8 H19
Prss35 Desi1 Metrn Wipf1 Mmgt1 Nfkbiz Lman1 H2az1 Pold1 Aurkb Serinc1 Swap70 Blm Prkar2b Timm8a1 Ly6c1 Tent4a Polk Bcas2 Agtrap Vapa Lsm3 Cct8 Chst1 Ndufb5 H2ac15
Arl4c Srsf2
